Organism: Homo sapiens
Source: Harmonizome dataset LINCS L1000 CMAP Signatures of Differentially Expressed Genes for Small Molecules
Set type: small molecule perturbation
Association: gene-small molecule associations by differential expression of gene following small molecule perturbation
Measurement: gene expression by L1000 assay

Increased expression (78):
- 1060P11.3
- ABHD4 (abhydrolase domain containing 4, N-acyl phospholipase B)
- ADGRL2 (adhesion G protein-coupled receptor L2)
- AKR1B10 (aldo-keto reductase family 1 member B10)
- AKR1C1 (aldo-keto reductase family 1 member C1)
- ATF3 (activating transcription factor 3)
- AZGP1 (alpha-2-glycoprotein 1, zinc-binding)
- BAG3 (BAG cochaperone 3)
- BCL6 (BCL6 transcription repressor)
- BTG3 (BTG anti-proliferation factor 3)
- CA2 (carbonic anhydrase 2)
- CHST1 (carbohydrate sulfotransferase 1)
- CLDN10 (claudin 10)
- CLEC2B (C-type lectin domain family 2 member B)
- COL1A1 (collagen type I alpha 1 chain)
- COL5A2 (collagen type V alpha 2 chain)
- COL6A1 (collagen type VI alpha 1 chain)
- CRABP2 (cellular retinoic acid binding protein 2)
- CRYAB (crystallin alpha B)
- DHDDS (dehydrodolichyl diphosphate synthase subunit)
- DNAJB1 (DnaJ heat shock protein family (Hsp40) member B1)
- DNAJB2 (DnaJ heat shock protein family (Hsp40) member B2)
- EFHD1 (EF-hand domain family member D1)
- EGF (epidermal growth factor)
- EIF5 (eukaryotic translation initiation factor 5)
- EMX2 (empty spiracles homeobox 2)
- GCLM (glutamate-cysteine ligase modifier subunit)
- GJA1 (gap junction protein alpha 1)
- GLA (galactosidase alpha)
- GSR (glutathione-disulfide reductase)
- HLA-DQA1 (major histocompatibility complex, class II, DQ alpha 1)
- HMOX1 (heme oxygenase 1)
- HOXB2 (homeobox B2)
- HSP90AB1 (heat shock protein 90 alpha family class B member 1)
- HSPA1A (heat shock protein family A (Hsp70) member 1A)
- HSPA4L (heat shock protein family A (Hsp70) member 4 like)
- HSPA6 (heat shock protein family A (Hsp70) member 6)
- HSPA8 (heat shock protein family A (Hsp70) member 8)
- HSPA9 (heat shock protein family A (Hsp70) member 9)
- HSPD1 (heat shock protein family D (Hsp60) member 1)
- HSPE1 (heat shock protein family E (Hsp10) member 1)
- HSPH1 (heat shock protein family H (Hsp110) member 1)
- IPO13 (importin 13)
- LCN2 (lipocalin 2)
- LEF1 (lymphoid enhancer binding factor 1)
- LGALS8 (galectin 8)
- MAN1A1 (mannosidase alpha class 1A member 1)
- MAP7 (microtubule associated protein 7)
- MDFIC (MyoD family inhibitor domain containing)
- ME1 (malic enzyme 1)
- MEIS2 (Meis homeobox 2)
- MLLT11 (MLLT11 transcription factor 7 cofactor)
- NDNF (neuron derived neurotrophic factor)
- NEFL (neurofilament light chain)
- NQO1 (NAD(P)H quinone dehydrogenase 1)
- NRCAM (neuronal cell adhesion molecule)
- P3H2 (prolyl 3-hydroxylase 2)
- PIR (pirin)
- PTGER3 (prostaglandin E receptor 3)
- PTGIS (prostaglandin I2 synthase)
- SCGB1D2 (secretoglobin family 1D member 2)
- SCGB2A1 (secretoglobin family 2A member 1)
- SERPINH1 (serpin family H member 1)
- SFRP4 (secreted frizzled related protein 4)
- SFTPB (surfactant protein B)
- SLC5A3 (solute carrier family 5 member 3)
- SLC7A11 (solute carrier family 7 member 11)
- SNX7 (sorting nexin 7)
- TCF4 (transcription factor 4)
- TCP1 (t-complex 1)
- TGFBI (transforming growth factor beta induced)
- TPD52L1 (TPD52 like 1)
- TRD (T cell receptor delta locus)
- TRDV3 (T cell receptor delta variable 3)
- TRIB3 (tribbles pseudokinase 3)
- TXNRD1 (thioredoxin reductase 1)
- UCHL1 (ubiquitin C-terminal hydrolase L1)
- XIST (X inactive specific transcript)

Decreased expression (58):
DCXR, KCNMA1, ARL6IP5, RBM34, MT1HL1, SLC37A4, MT1H, SLC1A1, MARCKSL1, MSH6, CYBA, MGLL, RRAS2, MICAL2, BMI1, SLC5A6, ANXA6, GNPTAB, CST3, CXCL13, JADE2, MXRA7, BASP1, TENT5C, BST2,
EXOSC4, PPP2R3C, CD81, FHL1, RRP8, PRKCZ, DDX17, PENK, PRR7, ADRB2, OLFM4, PHLDA2, MT1X, MT2A, LY6E, CCDC85B, TNFAIP6, IGFBP4, MYBL1, PRSS21, CCND1, BIRC3, PLAT, CCNF, CRELD2,
CLIC3, GPD1L, GLDC, AREG, ACTN1, NT5E, SUCLG2, ID1

Gene set: BRD-K61033289_15-Deoxy-?12,14-prostaglandin J2_H1299_6.0_h_10.0_um
